# yohimbine-2755

Organism: Homo sapiens
Source: Harmonizome dataset CMAP Signatures of Differentially Expressed Genes for Small Molecules
Set type: small molecule perturbation
Association: gene-small molecule associations by differential expression of gene following small molecule perturbation
Measurement: gene expression by microarray

Increased expression (100):
ABI2, AKAP8L, AKR1C1, AP2A2, APC, APOM, ARHGEF17, ASPH, ATF7, ATP6V0A2, BLZF1, BTG2, BUB1, CACNA1I, CACNA2D1, CACYBP, CAPN2, CLEC4E, CRABP1, CSTA, CYP1A1, DLX2, DOCK6, EFNA3, EGFR,
EHD1, ELSPBP1, ERCC2, EXT1, FHL1, GPER1, GPR22, GRB10, GRPR, GSK3A, H2AC15, H4C5, HS6ST1, IRS2, ITGA6, ITPR1, KCNF1, KIAA0232, LCOR, MAGI2, MAP3K4, MASP2, MC1R, MEF2D, METTL16,
MIOS, N4BP2L1, NAA80, NF1, NF2, NHERF2, OGG1, PEX1, PHF14, PLAU, PPFIA3, PPM1A, PTK6, QTGAL, RCBTB2, RETN, RFPL3, RFXAP, RGCC, RGS3, RNF39, S100A8, SEMA3F, SIRT5, SLC4A7,
SOAT2, SSTR4, STAT1, STK17B, STK4, TBC1D2, TBXA2R, TDRKH, TFPI, THBS1, TIAM2, TMT1A, TNFAIP2, TRADD, UBE2J1, UCP1, VIM, VWA1, ZBED4, ZBTB6, ZCCHC14, ZER1, ZNF286A, ZNF37BP, ZNF589

Decreased expression (98):
A1CF, AHDC1, AMT, ANXA2P3, ASIC3, B3GALT4, B3GNT3, C1orf54, C8orf44, CACNA2D2, CBX4, CCDC68, CCZ1B, CDKN2D, CHKB, CORT, CST6, CYP17A1, DEAF1, DGAT1, DNALI1, ENTPD5, ERO1A, EXD3, FAM76A,
FAN1, FGF23, FLT4, FXYD5, FZD4, GADD45G, GAN, GLB1L, GNG4, GPR21, HDAC11, HLA-J, IDI2-AS1, JMJD4, KCNN1, KCTD7, KLHL25, KRI1, MBTD1, MFSD11, NFKBIL1, NIPAL2, NPFFR1, NPTX1, NPTX2,
NSD1, ODAD2, ONECUT2, PADI1, PCSK7, PDHA2, PDK2, PHEX, PIK3R2, PIM1, PITPNM1, PKN1, PLEKHB1, PLEKHO2, PODXL2, POMT2, PRICKLE3, RIN2, RNF126P1, RNPEPL1, RPAP2, S100A2, SEMA4D, SERPINA5, SIRT2,
SLC12A8, SLC12A9, SPON2, SPRYD7, TCTN2, TGFBRAP1, THRAP3, TMC7, TRIM25, TSPYL2, TTC23, TTLL1, TUT1, VEZT, VPS33A, VPS39, XAB2, ZBTB22, ZBTB33, ZFHX2, ZNF205, ZNF767P, ZNF862
